Organism: Homo sapiens
Source: Harmonizome dataset LINCS L1000 CMAP Signatures of Differentially Expressed Genes for Small Molecules
Set type: small molecule perturbation
Association: gene-small molecule associations by differential expression of gene following small molecule perturbation
Measurement: gene expression by L1000 assay

Increased expression (113):
OLR1, SERPINA1, HP, CCL19, AQP1, SERPING1, EGR1, LCN2, COL2A1, PTPRG, IFITM2, PRDX2, PPBP, FZD7, GRIA2, SOD2, MMP9, TMEM47, METRN, NR4A2, TPP1, MAPKAPK3, MSX1, HSPB8, ESR1,
CNOT4, GPX3, BEX1, SCARB2, ABHD4, FGF13, TRBC1, ALDH5A1, SEL1L3, ASPN, RASGRP1, G0S2, STC1, STK10, HACD1, EGFL6, TSPAN7, ERBB4, ENPP2, VEGFA, AOC3, AMFR, COL1A1, CHI3L1, CRISP3,
TRAC, C1QTNF3, CLEC11A, TXNL4B, CKLF, LAPTM4B, SPARCL1, XYLT1, THY1, LOX, CPD, IFI44, CADM1, ITK, CLIC3, SPON1, FYB1, ADH1B, CTSD, COL6A3, ABHD14A, PLVAP, ADD3, ME1, DPY19L1,
AGT, IFI6, ADGRF5, LAMP2, DCUN1D4, RHOBTB3, ANAPC13, ITGBL1, 1060P11.3, SAMSN1, TIMP3, FOLR1, TYROBP, CLU, BAD, CILP, SLC34A2, MYCN, IFITM1, CYP4B1, CD8A, ATXN1, SH2D1A, HCAR3, CXCL10,
MEIS1, ISG15, MEG3, IFI44L, GBP1, EIF4G3, ID4, MXRA7, ASMTL, GGH, BBLN, TNNT1, FOS

Decreased expression (87):
ABCF3, ACSL3, AKR1B10, AKT3, ATMIN, ATP1B1, BASP1, CACYBP, CCNB2, CD164, CD74, CDC20, CEACAM1, CENPF, CLTA, CLTC, CXCL14, DDX3Y, DEK, EEF1D, EFEMP1, EPHA3, ETS2, EZH2, FBL,
G3BP1, GABRP, HEATR1, HLA-DPA1, HMGB2, HSD17B2, HSP90AB1, HSPA8, IDH3B, IGL, IVNS1ABP, KCTD12, KIF13B, KIF14, KRT14, KRT15, KRT17, KRT23, KRT6B, KRT7, LDLR, MAFF, MARCKS, ME2, MKNK2,
NBPF10, NFIB, NMI, NOP56, NSFL1C, OPN3, PCLAF, PCNA, PDE4B, PEG10, PLS1, PNP, PSD3, PSMG1, RAE1, RGS2, RPS4Y1, RRP1B, SCGB2A2, SERBP1, SLC38A2, SLC43A3, SNX7, STIP1, SYNCRIP,
TACC2, TM9SF3, TOP2A, TUBB2A, TUBB3, TXLNA, TXNRD1, TYMS, U2AF1, UAP1, VPS28, XBP1

Set: BRD-K13662825_dinaciclib_HCC515_24_h_1.11_um
